WEE1 knockdown 96h HA1E
Homo sapiens, Enrichr library L1000 Kinase and GPCR Perturbations

Set type: genes differentially expressed after knockdown, knockout, mutation or overexpression of the named gene
Resource: https://clue.io/

Up-regulated or higher (300):
AAK1, ABCC10, ACR, ACVR1B, ADAM18, ADAM5, ADGRV1, ADORA1, ADPGK, AIPL1, AKAP6, ANKFY1, ANKRD55, ANTXR1, APC2, APOE, AQR, ARFGAP1, ARSB, ASCL3, ATP9B, ATXN7L1, B3GALT4, BAG4, BAIAP2L2,
BMPR2, BTN2A1, BTN2A3P, C2CD3, C3orf18, CA6, CACNG2, CALCR, CARD9, CBX2, CCDC85C, CCDC88C, CCPG1, CD180, CD80, CDK5R1, CDKL1, CDKL5, CEBPA, CEP41, CHN2, CHPF2, CHRNB3, CHRNB4, CHST10,
CLCC1, CNTN2, CROCC, CSF2RA, CSPP1, CST8, CSTA, CYTH2, DCHS2, DCUN1D2, DGCR2, DKFZP434C153, DLX4, DMC1, DNAH9, DOCK5, DPP6, DPY19L4, DST, DUSP7, EDA, EEA1, ELMO2, EMC1, EPS15L1,
ESRRA, EXOC7, EXT2, FAM224A, FAM76A, FARS2, FBXO22, FEM1B, FGD2, FKRP, FOXD2, FRMD4B, FSTL4, GFOD1, GLP1R, GNAS, GPATCH1, GPER1, GPR135, GPR22, GPR50, GPR75, GREB1, GTF3C1, GUCY1A2,
HCAR3, HES2, HEXA, HOXA11, HOXD3, HS2ST1, HSD17B14, HTR7P1, ICMT, IFNA2, IFNA21, IL13RA1, INSL6, INVS, IQSEC2, ITPK1, KAZN, KCNA2, KCNC4, KCND3, KCNE1, KCNE2, KCNIP1, KEAP1, KIAA0485,
KIF25, KIF25-AS1, KLHL20, KMT2D, KRTAP4-7, LAMA3, LCMT2, LCOR, LILRB5, LIM2, LINC01587, LINC01711, LONRF3, LSR, LZTS1, MAGEL2, MAGI1, MAP1A, MAST2, MC2R, MED12, MKRN7P, MPPED1, MRAS, MTOR,
MUSK, MYO5A, NEMP1, NEUROG3, NFX1, NHLH2, NKX2-5, NPFF, NR5A1, NRDE2, NRIP2, NSD3, NUDT9, NXPE3, OR10H1, OR1D2, OR1E1, OR1F2P, OR2S2, OR7A17, OSBPL2, OSTM1, PARP6, PCDH11X, PCDHA5,
PCDHB1, PCNX2, PCYT1A, PDE3A, PDE7B, PHF20L1, PIWIL2, PLAGL2, PLOD3, POFUT1, POGLUT1, POMT2, PPEF1, PPIG, PPP1R10, PPP1R3D, PRDM5, PTGS2, PTPN12, PYGL, QSER1, QTRT2, RAB3D, RASAL2, RBM19,
RBM4B, RBMXL2, RERE, RGS12, RGS6, RIMS2, RNASEL, RORB, RPN1, RRH, RRP12, S1PR5, SART3, SCAPER, SERPINA3, SETD4, SGCD, SIGLEC7, SIGLEC8, SIGLEC9, SIRPB1, SIRT4, SLC12A3, SLC12A4, SLC20A2,
SLC25A42, SLC26A6, SLC34A1, SLC38A7, SLC49A3, SLC4A5, SLC6A11, SMARCC2, SMPD1, SPACA9, SPATA6L, SRGAP3, SSTR4, ST6GALNAC2, STAM2, SUGP1, SYNJ1, TAF4, TAF6L, TAS2R13, TAS2R7, TBC1D13, TBX10, TBXAS1, TET3,
TGFA, THRB, TIMM50, TLN2, TLR6, TLX2, TM2D1, TM9SF4, TMEM39A, TMLHE, TP63, TRIM26, TRIM3, TRMT44, TRPA1, TTI2, ULBP1, UNC93A, URB1, USP39, USP53, VAV2, VPS13B, VPS16, VPS37C,
VPS9D1, WHRN, WIPF1, ZBTB6, ZCCHC4, ZFHX2, ZGPAT, ZNF10, ZNF112, ZNF135, ZNF174, ZNF223, ZNF227, ZNF274, ZNF3, ZNF304, ZNF324, ZNF34, ZNF343, ZNF419, ZNF442, ZNF576, ZNF696, ZNF79, ZNF814

Down-regulated or lower (300):
FAM66D, EIF4E, TPGS2, CDC40, ASMT, CDK13, HOXA2, DRG2, NCOR1, NTSR1, ACHE, FMO5, MYOG, SGCA, FSHR, RPL32, LPAR4, AVPR1B, OR7C1, LSM14A, SUMO4, BTBD7, GYPB, CCDC28B, PLK4,
ESPN, KRTAP5-9, IL23A, TBX6, DGKE, RPL5, KCNQ3, TAFAZZIN, HNRNPH1, CDC25C, CLDN9, IL12A, MED25, PRSS53, HDAC3, LRRC42, TLE6, TBC1D29P, KHDRBS2, MTNR1B, GMEB1, NEK2, ZSCAN12, NUP54, RPS23,
TNFRSF9, GPR32, ZC3H7B, STRADA, RPS15A, ART1, DECR2, USP12, LDB3, JMJD6, ZNF639, H2AX, CDK1, FAM110D, PPARA, SMAD4, RREB1, ATP2B3, PSG1, ZBTB7B, FLJ11710, YJU2, DPM2, H3C1, CIITA,
WDR59, MAD2L1, SBF1, NDUFAF5, RPS6, GPR39, FBXO5, TRMU, GABRR2, EIF1, PTPN2, TUBB6, FER1L4, PPARD, BNIP1, VPS13A, MRPL19, XIAP, DCAF1, CDK10, C13ORF41, LHX5, HMGCL, NUSAP1, CENPO,
MAPK11, RPL27, KCNC2, WDR48, MSL3, BTC, RPS27, HMBS, WIPI2, HMMR, GPBP1L1, SCNN1D, DUS2, CSRP1, FLJ11292, NOL12, IL17RC, METTL4, GJA1, SGK2, CBX5, DCTPP1, CCR10, CDC20, ANKRD2,
HS3ST1, SLC25A23, ZNF143, CDC45, H4C4, BRD7P3, GLRA1, RPL39, SHQ1, CCHCR1, FANCA, ST3GAL4, MSH6, ADAM20, RPL15, ENOX2, MTHFR, THUMPD1, RPL17, TCF3, ZNF493, BNIP3L, POM121, CDK7, XPNPEP3,
RPL21, CNOT8, RORC, PRKY, CRYGC, ENTPD2, MRPS27, KRT3, KCNJ12, SPTB, IFT25, GLRX3, COPE, RGS7, WSCD2, HPRT1, NIN, UBC, WNT2B, HTR1A, NCAPH2, HGC6.3, ZNF24, PTCH2, HMGB1,
FKBP8, RPS29, TICAM1, HTR6, ELAC1, AMPD3, WAPL, SPAG7, PPP2R5E, RRM2, USP48, RPS3A, CACNB1, RPL23AP53, MTMR12, MAST1, PCIF1, CFL1, FRMD8, USP22, RPL9, WDTC1, IGH, NPY2R, KRT33B,
ATAD3A, PDE4DIP, CNGB3, ZBTB7A, HTR1E, HJURP, USP24, SEC14L4, GAMT, SIRT5, ALDH1L1, PRDM12, NF2, STUB1, TRBC2, NKX2-8, PIAS2, KRT32, RPL30, TPI1, KAT8, RPSA, GUCA1B, SPPL2B, RHOA,
GNAT1, RPS4X, NEU2, CZIB, LY6G6E, ATAD5, CFAP46, MTMR8, HCG4, EIF5, FOXC2, UROS, TIAL1, CYP2U1, OR7E24, SLC66A3, HEXA-AS1, RNF208, YIPF1, TUBA3C, OCLM, WDR62, CNKSR2, ADAMTSL4, QRICH1,
PPP1R3A, RPL34, NCS1, PRDM9, APAF1, DNM1L, MUC8, CCNA2, TMEM238L, CPLX2, FGF6, GDF2, DCAF13, NUDT18, SARDH, S100A13, GRIP2, KRT19P2, PMF1, DSCC1, UPF2, RPS16, C3orf36, HNF1A, H4C2,
MAP7D3, MYCBP, UCN, NOL10, LTF, TRGV5, IGHG1, CCNB1, MVD, FAM149B1, SLC25A4, ACOT11, PCBD1, PSMC3IP, ZMAT5, CAPN11, DUSP13B, RFC2, KIF20B, UCP3, RECQL5, CACNA1S, SMAD9, H2AC15, BUB1
